Organism: Homo sapiens
Source: Enrichr library LINCS L1000 Chem Pert
Set type: genes differentially expressed after treatment with a drug or compound
Resource: https://clue.io/

Up-regulated or higher (25):
- TPST2 (tyrosylprotein sulfotransferase 2)
- IFI44L (interferon induced protein 44 like)
- TAGLN (transgelin)
- NEU1 (neuraminidase 1)
- H2AC25 (H2A clustered histone 25)
- KDM5D (lysine demethylase 5D)
- FKBP1B (FKBP prolyl isomerase 1B)
- SLC25A6 (solute carrier family 25 member 6)
- PRDX2 (peroxiredoxin 2)
- MYLK (myosin light chain kinase)
- STXBP1 (syntaxin binding protein 1)
- GLS (glutaminase)
- IFI27 (interferon alpha inducible protein 27)
- CBR3 (carbonyl reductase 3)
- RGS4 (regulator of G protein signaling 4)
- DSP (desmoplakin)
- NEFL (neurofilament light chain)
- RPS4Y1 (ribosomal protein S4 Y-linked 1)
- DDX3Y (DEAD-box helicase 3 Y-linked)
- RGS16 (regulator of G protein signaling 16)
- EIF1AY (eukaryotic translation initiation factor 1A Y-linked)
- ACTA2 (actin alpha 2, smooth muscle)
- GSTT1 (glutathione S-transferase theta 1)
- CREB1 (cAMP responsive element binding protein 1)
- FUCA1 (alpha-L-fucosidase 1)

Down-regulated or lower (34):
- SPTBN1 (spectrin beta, non-erythrocytic 1)
- CD69 (CD69 molecule)
- TMEM97 (transmembrane protein 97)
- NIBAN1 (niban apoptosis regulator 1)
- MDFIC (MyoD family inhibitor domain containing)
- IL6ST (interleukin 6 cytokine family signal transducer)
- TPSAB1 (tryptase alpha/beta 1)
- LYPLA1 (lysophospholipase 1)
- MTA1 (metastasis associated 1)
- RGS2 (regulator of G protein signaling 2)
- PRKCH (protein kinase C eta)
- PTPRC (protein tyrosine phosphatase receptor type C)
- FAM171A1 (family with sequence similarity 171 member A1)
- HPGD (15-hydroxyprostaglandin dehydrogenase)
- MMP7 (matrix metallopeptidase 7)
- S100A8 (S100 calcium binding protein A8)
- DAPK1 (death associated protein kinase 1)
- LTF (lactotransferrin)
- UGT2B28 (UDP glucuronosyltransferase family 2 member B28)
- ITM2A (integral membrane protein 2A)
- SOX4 (SRY-box transcription factor 4)
- TM4SF1 (transmembrane 4 L six family member 1)
- RBP4 (retinol binding protein 4)
- SLC38A1 (solute carrier family 38 member 1)
- CXCL5 (C-X-C motif chemokine ligand 5)
- CXCL8 (C-X-C motif chemokine ligand 8)
- CAV1 (caveolin 1)
- KRT19 (keratin 19)
- TFPI (tissue factor pathway inhibitor)
- RGS1 (regulator of G protein signaling 1)
- IGF2BP3 (insulin like growth factor 2 mRNA binding protein 3)
- XIST (X inactive specific transcript)
- SORL1 (sortilin related receptor 1)
- CCND2 (cyclin D2)

Gene list: LJP009 HT29 24H-XMD-892-3.33
